Organism: Homo sapiens
Source: Enrichr library RNAseq Automatic GEO Signatures Human
Set type: genes differentially expressed between conditions of a GEO RNA-seq study

Up-regulated or higher (250):
LONRF2, ADAMTS9, ANKRD33B, FRMD3, MICAL2, CRIP2, HMOX1, FCHO1, OSBPL10, HPCAL1, EPB41, CEMIP2, CXXC5, CALCB, ARL6IP1, SOX6, KRT17, ARHGAP18, RXRG, LGR6, CDKN1A, FAM43A, LRRC10B, ELFN2, LMO4,
DRGX, SCGB2A1, MAB21L1, IGFBP2, RBM24, C2CD2L, BLCAP, CUEDC1, CACNA2D2, CLDN9, CDKN1C, PPP2R2C, LRRC37B, SLC16A2, RNF19B, ARHGEF17, SV2C, SLAMF8, PDE2A, LPAR3, SLC6A18, SPTB, ID2, SMIM35, KLK11,
GABRA2, PNMA1, KLF4, NLRP1, SYT13, NHERF1, MARCHF1, DSEL, AMOTL2, LDB3, HPCA, PPIC, NFATC1, GCNT2, KRT8, ADGRF5, MGAT5, SERTAD4, PRR5, MCC, KRT20, B3GAT1, ABLIM1, CCN2, MMP11,
CFAP57, NPTX2, LSAMP, APBA1, VASH2, AKNAD1, INPP4B, GRIK3, DIO2, TUFT1, TMCC3, BOC, OSBPL7, GLUL, VCAN, CADM1, CACNA1G, NHSL3, CPNE6, FRY, ELAVL2, PELI2, SLC7A4, ADORA1, ANKEF1,
HBEGF, TPPP, THSD4, SLC37A1, WNK3, DAB2IP, ACE, RTL5, KLHDC8B, INSC, SPOCK2, CHGA, HIPK3, KCTD12, MGAM2, MAP2K3, KCNMA1, CASZ1, EIF4E3, CITED2, LGALS7B, DEAF1, CAMKK1, SRRM4, FAT4,
ITM2C, UBASH3B, CIB2, MAFB, LDLRAP1, ATP2B2, AVIL, CARHSP1, HECW1, AIG1, CMIP, MAF, SYNE3, ADGRB2, AMPH, STX16, FAM171B, IGFBP5, ID1, DOK4, SLIT2, PNMA8A, ARC, GRB10, NTF3,
MFGE8, MYT1, DAAM1, NIM1K, APOLD1, RAPGEF1, PRKCA, SYT5, LAMB3, MYO10, ARHGAP23, SAMD11, MB, HOMER2, EEF2K, CD79B, HDAC5, ZFAND6, TMEM63B, EML6, MAP1A, IGSF22, SNAP91, ENC1, BASP1,
PCDH10, C14orf132, NYNRIN, CLSTN2, CHST8, DACT1, DLL1, GDE1, RCAN2, SEC14L1, SCG5, TNC, SCD5, RNF182, NPNT, PAK6, PDE7A, SNAP25, ZDHHC1, CADPS, NPTX1, ID3, CEP120, KLF10, MEF2A,
DTNBP1, SYNPO, KIF19, AHNAK, MARVELD1, PTPRT, EPHX1, KRT85, FOXJ1, CWH43, CPEB2, PER1, AHNAK2, KSR1, ABLIM2, FZD8, CDH11, AKAP13, SH3RF1, TMPRSS6, CNN3, KCNJ4, EYA2, GPNMB, TMCC2,
CBLN2, DNAH17, COL8A1, EPB41L1, STUM, GPR156, BMF, MYO1B, LIMCH1, EPHA7, PNMA2, CLIP3, KMT2C, LRRN3, FNDC5, SCRT2, RBFOX1, TPT1, THBS1, GPR155, HIVEP2, CYRIA, SSTR2, CSGALNACT1, PPM1E

Down-regulated or lower (250):
PRCC EP400 MOV10 POM121 ZFP91 CDK5RAP3 SPOCK1 AMOTL1 TAF9B CORO1C JPT1 ASCC3 SELENOI VPS36 CAPRIN1 NFIA PDIA6 XRCC5 TP53 KISS1R APEX1 ESRP1 BTG2 ILDR2 TRIM65
MCMBP MGAT4B PACSIN2 ZNF609 IVNS1ABP PRKAR2A ZBED1 DGKE TMED2 AFF4 AHSA1 PGAP6 SPHK1 HDGF SCNN1A HOOK1 CNPY1 ACVR2B RAC3 MAP4K4 STS LPGAT1 LAPTM4B SLC39A10 BMP7
TCF3 DUXAP9 ATP6V1G1 DDR1 ULK1 PHTF2 CYB5R3 C5orf24 SH3BGRL2 ZNF286A B4GALNT1 KIF26A MEST MAPK13 TMEM120B RTL8A HSD11B2 SFXN1 SNAP23 RPRD1A SINHCAF SMARCC2 SCMH1 SLITRK1 C4orf46
VASP UBP1 ADH5 DDT RCOR2 PPP1R14B FLVCR1 SLC38A5 RFX5 IQGAP1 CA9 PLXNB1 TAP2 EIF2S3 GDI1 TPM4 DNM1 MYD88 MXD4 ZNF8 CDC42 MAP7D2 CPNE1 MICAL1 PFN1
NSG1 DNAJC9 PYCR1 APP NME1 FAM32A PAICS PPP2R1B HAS3 SLC4A7 NFIB NOLC1 SLC39A1 DCAF7 MLLT11 RSAD1 RBM12 SIGIRR FKBP4 KIF5C PLEKHB2 MIF RIC8A FAM89B ATXN7L3
PGK1 MXD1 NUDT5 MEGF10 MT2A TUB CLEC18A CD63 CLEC18C SCG3 KCNQ1 PEG10 ESPL1 DSG2 YWHAQ ACTL6B EPS8 ARCN1 ATL3 MARCKSL1 SLC39A6 RASA1 FAM111B CBS TRAF4
HYOU1 SEPTIN11 SIGMAR1 MSC SH3PXD2A PSME1 MCFD2 PRLR GALNT13 SH3BP2 MYCL ALG3 UBFD1 PBX1 LRRC8D PRDX1 SERINC2 IPO8 MACROH2A2 ATP2B4 DONSON CDC50A TTYH3 ZBED3 THAP12
DCBLD2 TOR4A SYN2 POGK AGPAT2 NUDT3 KLHL42 OSBPL9 PLEKHO1 FKBP9 TENT5A TMED10 KCTD20 RNF34 AK4 IGHG3 DHTKD1 SEPTIN3 SEMA6A ATP11C CILK1 PIMREG PROSER1 PCSK6 PHGDH
IGHG1 COXFA4 MYH10 CHDH ZNF146 IP6K2 DDI2 CLCN5 RCC2 MTA2 SAPCD2 TRAM1 CHMP1B MAL2 NLN INSM1 SEPTIN2 SIRPA MAN1A1 KPNA6 GINS2 ATP5MK SCLY ADRA2B CDS2
COLGALT1 UHMK1 STC1 BCKDHB TRIM25 CHM PDXDC1 EMP2 LRATD2 LAPTM4A MYOCD CDK4 HPDL TRIQK PRR11 NIPSNAP2 HSPB1 TMOD2 MRPL35 GFM1 ATOH1 TRIT1 ACO1 MAPT CTR9

Set: Ep400 Required Max Mcpyv GSE69876 1
Study: GSE69876
